# GSE100217_1_v_3_ethanol_mouse

Organism: Mus musculus (genes given as human orthologs)
Source: Harmonizome dataset RummaGEO Drug Perturbation Signatures
Set type: drug perturbation
Association: gene-drug perturbation associations by differential expression of gene following drug perturbation
Measurement: gene expression by RNA-seq

strain/background c57bl/6 /variation wt brain sex male age postnatal day 7 etoh somatosensory cortex vs strain/background c57bl/6 /variation p53 ko brain sex male age postnatal day 7 saline somatosensory cortex (RummaGEO, )

Increased expression (46):
- ZDHHC23 (zDHHC palmitoyltransferase 23)
- KCNJ9 (potassium inwardly rectifying channel subfamily J member 9)
- TMPRSS7 (transmembrane serine protease 7)
- COLQ (collagen like tail subunit of asymmetric acetylcholinesterase)
- THAP2 (THAP domain containing 2)
- SATB1 (SATB homeobox 1)
- RXFP2 (relaxin family peptide receptor 2)
- MKX (mohawk homeobox)
- DKK3 (dickkopf Wnt signaling pathway inhibitor 3)
- ACTC1 (actin alpha cardiac muscle 1)
- OSTN (osteocrin)
- NR4A3 (nuclear receptor subfamily 4 group A member 3)
- CD24 (CD24 molecule)
- VGLL3 (vestigial like family member 3)
- FEZF2 (FEZ family zinc finger 2)
- CRYM (crystallin mu)
- CPNE1 (copine 1)
- SPP1 (secreted phosphoprotein 1)
- SEMA7A (semaphorin 7A (JohnMiltonHagen blood group))
- KCNV1 (potassium voltage-gated channel modifier subfamily V member 1)
- CPLX3 (complexin 3)
- ITPRID1 (ITPR interacting domain containing 1)
- HAS3 (hyaluronan synthase 3)
- OVOL2 (ovo like zinc finger 2)
- MLIP (muscular LMNA interacting protein)
- CDH9 (cadherin 9)
- NTS (neurotensin)
- CHAC1 (ChaC glutathione specific gamma-glutamylcyclotransferase 1)
- KCNS3 (potassium voltage-gated channel modifier subfamily S member 3)
- MEF2C (myocyte enhancer factor 2C)
- GRP (gastrin releasing peptide)
- ANO4 (anoctamin 4)
- HR (HR lysine demethylase and nuclear receptor corepressor)
- RXFP1 (relaxin family peptide receptor 1)
- TIAM2 (TIAM Rac1 associated GEF 2)
- SLTM (SAFB like transcription modulator)
- NEUROD6 (neuronal differentiation 6)
- SLC17A8 (solute carrier family 17 member 8)
- CRHR1 (corticotropin releasing hormone receptor 1)
- SATB2 (SATB homeobox 2)
- IPCEF1 (interaction protein for cytohesin exchange factors 1)
- DMRT2 (doublesex and mab-3 related transcription factor 2)
- TMTC4 (transmembrane O-mannosyltransferase targeting cadherins 4)
- KCNG1 (potassium voltage-gated channel modifier subfamily G member 1)
- TRPV6 (transient receptor potential cation channel subfamily V member 6)
- POU3F1 (POU class 3 homeobox 1)

Decreased expression (139):
- ZIC4 (Zic family zinc finger 4)
- PRSS50 (serine protease 50)
- FOXP2 (forkhead box P2)
- RGS8 (regulator of G protein signaling 8)
- RASD2 (RASD family member 2)
- HTR2C (5-hydroxytryptamine receptor 2C)
- GLB1L3 (galactosidase beta 1 like 3)
- AGT (angiotensinogen)
- ALX1 (ALX homeobox 1)
- ACTG2 (actin gamma 2, smooth muscle)
- TFAP2D (transcription factor AP-2 delta)
- COL1A2 (collagen type I alpha 2 chain)
- MC3R (melanocortin 3 receptor)
- GCKR (glucokinase regulator)
- IGFALS (insulin like growth factor binding protein acid labile subunit)
- ZIC5 (Zic family zinc finger 5)
- ZFHX3 (zinc finger homeobox 3)
- GLP1R (glucagon like peptide 1 receptor)
- GPX6 (glutathione peroxidase 6)
- COL6A1 (collagen type VI alpha 1 chain)
- IRX1 (iroquois homeobox 1)
- DRD2 (dopamine receptor D2)
- BAIAP3 (BAI1 associated protein 3)
- IRX3 (iroquois homeobox 3)
- FOXB1 (forkhead box B1)
- PPP1R1B (protein phosphatase 1 regulatory inhibitor subunit 1B)
- TMEM52 (transmembrane protein 52)
- ID4 (inhibitor of DNA binding 4)
- F13A1 (coagulation factor XIII A chain)
- CALB2 (calbindin 2)
- TMIE (transmembrane inner ear)
- SH2D3C (SH2 domain containing 3C)
- FIGN (fidgetin, microtubule severing factor)
- DCN (decorin)
- PENK (proenkephalin)
- ADRA2B (adrenoceptor alpha 2B)
- PLEKHG6 (pleckstrin homology and RhoGEF domain containing G6)
- DMKN (dermokine)
- ANKDD1A (ankyrin repeat and death domain containing 1A)
- SPOCK3 (SPARC (osteonectin), cwcv and kazal like domains proteoglycan 3)
- CDA (cytidine deaminase)
- SHOX2 (SHOX homeobox 2)
- GNG8 (G protein subunit gamma 8)
- SPINT1 (serine peptidase inhibitor, Kunitz type 1)
- NECAB2 (N-terminal EF-hand calcium binding protein 2)
- EBF1 (EBF transcription factor 1)
- RXRG (retinoid X receptor gamma)
- HAP1 (huntingtin associated protein 1)
- ZNF503 (zinc finger protein 503)
- MYOC (myocilin)
- GPR151 (G protein-coupled receptor 151)
- CD4 (CD4 molecule)
- STRIP2 (striatin interacting protein 2)
- TMEM26 (transmembrane protein 26)
- OTX2 (orthodenticle homeobox 2)
- KRT19 (keratin 19)
- NRSN2 (neurensin 2)
- ANO2 (anoctamin 2)
- ISL1 (ISL LIM homeobox 1)
- FGF19 (fibroblast growth factor 19)
- COL3A1 (collagen type III alpha 1 chain)
- SMIM32 (small integral membrane protein 32)
- NKX2-1 (NK2 homeobox 1)
- TPBGL (trophoblast glycoprotein like)
- SHISAL2B (shisa like 2B)
- SLC10A4 (solute carrier family 10 member 4)
- ECEL1 (endothelin converting enzyme like 1)
- OPRK1 (opioid receptor kappa 1)
- CD74 (CD74 molecule)
- EBF4 (EBF transcription factor 4)
- NNAT (neuronatin)
- ADORA2A (adenosine A2a receptor)
- CRABP1 (cellular retinoic acid binding protein 1)
- POU4F1 (POU class 4 homeobox 1)
- PLXDC1 (plexin domain containing 1)
- PCP4L1 (Purkinje cell protein 4 like 1)
- ART1 (ADP-ribosyltransferase 1)
- GALR1 (galanin receptor 1)
- GHSR (growth hormone secretagogue receptor)
- RASGRF1 (Ras protein specific guanine nucleotide releasing factor 1)
- LHX9 (LIM homeobox 9)
- TXNIP (thioredoxin interacting protein)
- GBX2 (gastrulation brain homeobox 2)
- KCNG4 (potassium voltage-gated channel modifier subfamily G member 4)
- GPR52 (G protein-coupled receptor 52)
- CLDN6 (claudin 6)
- LRRC10B (leucine rich repeat containing 10B)
- SIX3 (SIX homeobox 3)
- SLC18A3 (solute carrier family 18 member A3)
- BARHL2 (BarH like homeobox 2)
- TCF7L2 (transcription factor 7 like 2)
- GOT1L1 (glutamic-oxaloacetic transaminase 1 like 1)
- CLIC6 (CLIC family member 6)
- ALOX15B (arachidonate 15-lipoxygenase type B)
- COL25A1 (collagen type XXV alpha 1 chain)
- GPR20 (G protein-coupled receptor 20)
- PDE1B (phosphodiesterase 1B)
- SCN4B (sodium voltage-gated channel beta subunit 4)
- ZIC1 (Zic family zinc finger 1)
- FGF3 (fibroblast growth factor 3)
- TAC1 (tachykinin precursor 1)
- RGS9 (regulator of G protein signaling 9)
- MTNR1B (melatonin receptor 1B)
- CARTPT (CART prepropeptide)
- GPR101 (G protein-coupled receptor 101)
- CDH4 (cadherin 4)
- DTHD1 (death domain containing 1)
- TMEM275 (transmembrane protein 275)
- BRS3 (bombesin receptor subtype 3)
- TESC (tescalcin)
- IRX2 (iroquois homeobox 2)
- LHX8 (LIM homeobox 8)
- GTF2A1L (general transcription factor IIA subunit 1 like)
- BTG3 (BTG anti-proliferation factor 3)
- MGST1 (microsomal glutathione S-transferase 1)
- GPA33 (glycoprotein A33)
- PBX3 (PBX homeobox 3)
- CALB1 (calbindin 1)
- CLXN (calaxin)
- CPNE9 (copine family member 9)
- SSTR5 (somatostatin receptor 5)
- WNT9B (Wnt family member 9B)
- CD36 (CD36 molecule (CD36 blood group))
- CCDC60 (coiled-coil domain containing 60)
- ZAR1 (zygote arrest 1)
- LIN28B (lin-28 RNA binding posttranscriptional regulator B)
- DACH1 (dachshund family transcription factor 1)
- B3GALT5 (beta-1,3-galactosyltransferase 5)
- PCP4 (Purkinje cell protein 4)
- CCNO (cyclin O)
- LUM (lumican)
- NTRK1 (neurotrophic receptor tyrosine kinase 1)
- NCCRP1 (NCCRP1, F-box associated domain containing)
- ETNPPL (ethanolamine-phosphate phospho-lyase)
- PDK4 (pyruvate dehydrogenase kinase 4)
- SLITRK6 (SLIT and NTRK like family member 6)
- SPINK2 (serine peptidase inhibitor Kazal type 2)
- ZCCHC12 (zinc finger CCHC-type containing 12)
- RASD1 (ras related dexamethasone induced 1)

Study: GSE100217
Link: https://rummageo.com/term-search?q=GSE100217
